Gene list: LJP006 BT20 3H-HG-6-64-01-0.12
Species: Homo sapiens
Database: Enrichr library LINCS L1000 Chem Pert
Set type: genes differentially expressed after treatment with a drug or compound
Resource: https://clue.io/

Up-regulated or higher (20):
- CYP26B1 (cytochrome P450 family 26 subfamily B member 1)
- RAMP1 (receptor activity modifying protein 1)
- CLEC11A (C-type lectin domain containing 11A)
- PRKCQ (protein kinase C theta)
- PERP (p53 apoptosis effector related to PMP22)
- PROM1 (prominin 1)
- ALDH1A2 (aldehyde dehydrogenase 1 family member A2)
- ANXA5 (annexin A5)
- RPS4Y1 (ribosomal protein S4 Y-linked 1)
- CTSH (cathepsin H)
- KDM5D (lysine demethylase 5D)
- CXCL5 (C-X-C motif chemokine ligand 5)
- ABLIM1 (actin binding LIM protein 1)
- VNN1 (vanin 1)
- DDX3Y (DEAD-box helicase 3 Y-linked)
- F2RL1 (F2R like trypsin receptor 1)
- PLAAT3 (phospholipase A and acyltransferase 3)
- HSPA2 (heat shock protein family A (Hsp70) member 2)
- MYRF (myelin regulatory factor)
- AKR1C3 (aldo-keto reductase family 1 member C3)

Down-regulated or lower (47):
- ROBO1 (roundabout guidance receptor 1)
- NPTX2 (neuronal pentraxin 2)
- P3H2 (prolyl 3-hydroxylase 2)
- LTF (lactotransferrin)
- SHOX2 (SHOX homeobox 2)
- DPYD (dihydropyrimidine dehydrogenase)
- VCAM1 (vascular cell adhesion molecule 1)
- IFI16 (interferon gamma inducible protein 16)
- PTGER4 (prostaglandin E receptor 4)
- SFTPA2 (surfactant protein A2)
- MNDA (myeloid cell nuclear differentiation antigen)
- COL5A2 (collagen type V alpha 2 chain)
- THBS2 (thrombospondin 2)
- TFF1 (trefoil factor 1)
- PRDX2 (peroxiredoxin 2)
- MAF (MAF bZIP transcription factor)
- IGFBP2 (insulin like growth factor binding protein 2)
- IER3 (immediate early response 3)
- DUSP6 (dual specificity phosphatase 6)
- RTN1 (reticulon 1)
- XIST (X inactive specific transcript)
- RGS1 (regulator of G protein signaling 1)
- OLFM4 (olfactomedin 4)
- JCHAIN (joining chain of multimeric IgA and IgM)
- SLIT2 (slit guidance ligand 2)
- JUN (Jun proto-oncogene, AP-1 transcription factor subunit)
- WIPI1 (WD repeat domain, phosphoinositide interacting 1)
- POSTN (periostin)
- SCGB1A1 (secretoglobin family 1A member 1)
- IRS2 (insulin receptor substrate 2)
- SRGN (serglycin)
- GPNMB (glycoprotein nmb)
- CXCL8 (C-X-C motif chemokine ligand 8)
- FGFR3 (fibroblast growth factor receptor 3)
- TFF3 (trefoil factor 3)
- CRABP2 (cellular retinoic acid binding protein 2)
- SPRY2 (sprouty RTK signaling antagonist 2)
- KRT15 (keratin 15)
- DUSP2 (dual specificity phosphatase 2)
- GBP1 (guanylate binding protein 1)
- GPR137B (G protein-coupled receptor 137B)
- CNN3 (calponin 3)
- NR2F1 (nuclear receptor subfamily 2 group F member 1)
- IGL (immunoglobulin lambda locus)
- FOXF2 (forkhead box F2)
- PEG10 (paternally expressed 10)
- NEFH (neurofilament heavy chain)
